# CPC004 VCAP 6H-amiodarone hydrochloride-10.0

Organism: Homo sapiens
Source: Enrichr library LINCS L1000 Chem Pert
Set type: genes differentially expressed after treatment with a drug or compound
Resource: https://clue.io/

Up-regulated or higher (37):
- ABCA5 (ATP binding cassette subfamily A member 5)
- ABCA6 (ATP binding cassette subfamily A member 6)
- ACTL7A (actin like 7A)
- ADAM28 (ADAM metallopeptidase domain 28)
- ALDH18A1 (aldehyde dehydrogenase 18 family member A1)
- ALG12 (ALG12 alpha-1,6-mannosyltransferase)
- ANXA11 (annexin A11)
- AP2S1 (adaptor related protein complex 2 subunit sigma 1)
- APOBR (apolipoprotein B receptor)
- APOE (apolipoprotein E)
- ARHGAP22 (Rho GTPase activating protein 22)
- ARL4C (ARF like GTPase 4C)
- ASAH1 (N-acylsphingosine amidohydrolase 1)
- ATP6V0C (ATPase H+ transporting V0 subunit c)
- CCDC22 (CCC complex scaffolding subunit CCDC22)
- CCL5 (C-C motif chemokine ligand 5)
- CENPM (centromere protein M)
- CEP135 (centrosomal protein 135)
- CEP83 (centrosomal protein 83)
- CIB2 (calcium and integrin binding family member 2)
- CRTC3 (CREB regulated transcription coactivator 3)
- CRY2 (cryptochrome circadian regulator 2)
- CYP2A6 (cytochrome P450 family 2 subfamily A member 6)
- DCUN1D4 (defective in cullin neddylation 1 domain containing 4)
- DDR1 (discoidin domain receptor tyrosine kinase 1)
- DNAH3 (dynein axonemal heavy chain 3)
- DRAM1 (DNA damage regulated autophagy modulator 1)
- EHMT1 (euchromatic histone lysine methyltransferase 1)
- FXYD5 (FXYD domain containing ion transport regulator 5)
- FYN (FYN proto-oncogene, Src family tyrosine kinase)
- GAR1 (GAR1 ribonucleoprotein)
- GRTP1 (growth hormone regulated TBC protein 1)
- H4C4 (H4 clustered histone 4)
- HNRNPH2 (heterogeneous nuclear ribonucleoprotein H2)
- KIAA0485
- NALF2 (NALCN channel auxiliary factor 2)
- REX1BD (required for excision 1-B domain containing)

Down-regulated or lower (27):
ARHGDIA, ATP2B2, AVEN, BAHCC1, BAZ2A, CCL18, CDKN2A, CLCN7, DSN1, GABPB1, GMFB, HMBS, HNF4A, IER3IP1, IFNA14, IQCH, KAT8, L1CAM, LPCAT4, NUDT7, NUP88, OR10J1, PLPBP, PRNP, RELB,
SLCO5A1, TERF2IP
